Gene set: Mercuric Chloride-2.5 mg/kg in Water-Rat-Kidney-3d
Species: Rattus norvegicus
Database: Enrichr library DrugMatrix
Set type: genes differentially expressed in rat or human cells and tissues after a compound
Resource: https://ntp.niehs.nih.gov/drugmatrix/

Up-regulated or higher (377):
Aadat, Abcc4, Abhd14b, Acaa1b, Acaa2, Acox1, Acsl3, Adh1c, Adi1, Agpat1, Agrn, Agxt2, Ak2, Ak3, Ak4, Akr1b15, Akr7a3, Aldh3a2, Aldh6a1, Amfr, Amhr2, Anapc2, Anapc5, Ankrd46, Anp32a,
Ap3m1, Apoe, Appl1, Araf, Arf4, Arhgap39, Arid2, Arl2bp, Arrdc1, Atp1b1, Atp1b3, Atp5mc2, Atp6ap2, Atp6v1a, Atp6v1c1, Bach1, Bckdk, Bdh2, Bkgd, Bpnt1, Bri3, Bsg, Btbd2, Bzw1, C13h1orf115,
C17h6orf62-ps1, C1qbp, C20h6orf136, C7h8orf82, Calm3, Canx, Ccdc47, Cd53, Cd63, Ces1c, Chrna1, Cisd1, Cks2, Clp1, Cmbl, Cmpk1, Cmtr1, Coa5, Commd5, Comt, Copg1, Coprs, Cox18, Cox5a, Cp,
Cpq, Cpt1a, Crat, Crtap, Cryz, Csad, Csrp1, Ctsd, Ctsh, Ctsl, Cxcl12, Cxhxorf38, Cyb5a, Cyb5r4, Cycs, Cyp2e1, Cyp4a8, Cyp51, Dab2ip, Dapk1, Ddc, Ddx27, Degs1, Dhtkd1, Dio1,
Dnaja2, Dpp7, Dstn, Dusp7, Echs1, Eef1g, Egf, Ehhadh, Eif4a1, Elovl1, Emc3, Epcam, Ephx1, Ezr, Fbp1, Fbxo9, Fcgrt, Fgf2, Fkbp5, Fmo1, Fmo3, Folr1, Fth1, Furin, G0s2,
Gabarap, Gal, Gar1, Gatm, Gclc, Gclm, Gdi2, Ggh, Gk, Glb1, Gldc, Glmp, Glrx3, Glyatl2, Glyr1, Gnb1, Gpx2, Grhpr, Gsr, Gsta2, Gstm1, Gsta3, Gstp1, Gstt1, Gstt3, Hadh,
Hadhb, Hand1, Hao2, Heatr5b, Herpud1, Higd2a, Hmga2, Hnmt, Hnrnpk, Hoga1, Hp1bp3, Hpn, Id3, Idh3g, Igfbp3, Igsf11, Ip6k1, Itgb1, Itm2c, Ivd, Ivns1abp, Kansl2, Kcna2, Kdelr1, Kiaa1191,
Klc2, Klc4, Klk1b3, Pnp, Kti12, Lactb2, Lad1, Lamp2, Lamtor1, Larp4b, Lgals3bp, Lgals8, LOC100125365, LOC120102456, Lrpap1, Lyplal1, Macir, Macrod1, Maf1, Mat2b, Mbd3, Me1, Med25, Mesd, Mgat4b,
Mgp, Mgst1, Micos10, Mif, Mmp9, Mrfap1, Mrpl15, Mrps18b, Msh2, Msrb1, Mtch2, Mtmr6, Mycbp2, Napa, Nat8f3, Ndufa3, Ndufb10, Ndufs7, Necap1, Nedd4, Nherf1, Nipsnap1, Nit1, Nlgn2, Nme1,
Nop53, Npm1, Nqo1, Nr0b2, Nr1d2, Nsf, Nsmce2, Odc1, Olfml1, Oxa1l, Pabir1, Pah, Pbld1, Pcbp1, Pcca, Pccb, Pck1, Pdk2, Pecr, Perp, Pgam1, Pgap6, Pgk1, Pgrmc1, Phb2,
Pkd2, Plac8, Plau, Plcg1, Plekhb2, Pllp, Plpbp, Pnpla2, Popdc2, Ppp1ca, Ppp1cc, Ppp2ca, Ppp2cb, Ppp2r1b, Prdx1, Prelid1, Prkd3, Prlr, Prpf6, Prss8, Psenen, Psma1, Psmd2, Psmd5, Tep1,
Ptgds, Ptpn11, Pyroxd2, Rab11a, Rab11b, Rab6a, Rad23b, Rbp1, Rbpms2, Rela, Rere, Rfk, RGD1564906, Rhoa, Rhoc, Rida, Rnasek, Rnf10, Rnf181, Rnf5, Rnps1, Rock2, Rpl10a, Rpl29, Rraga,
Rrp1, RT1-Da, Samd4b, Sdcbp, Sdhb, Sec11a, Sec31a, Selenbp1, Septin4, Sert1, Sf3b2, Slc17a5, Slc19a1, Slc22a12, Slc22a18, Slc22a2, Slc22a5, Slc25a10, Slc25a45, Slc27a2, Slc37a4, Slc38a2, Slc38a3, Slc3a1, Slc48a1,
Slc49a4, Slc6a18, Slc7a7, Slc7a9, Smad5, Snrnp27, Snw1, Snx3, Snx5, Snx6, Sod1, Srsf5, Stmp1, Stx7, Suclg1, Sult1c2a, Sumo3, Sypl1, Tacr1, Taldo1, Tcp1, Thada, Thnsl2, Timm17a, Timm8a1,
Tmbim6, Tmed2, Tmem147, Tmem205, Tmlhe, Tmt1a, Tns1, Trappc1, Tst, Ube2b, Ube2f, Ube2z, Ubqln1, Ugdh, UGT1A6, Ugt2b15, Ugt2b7, Unc5a, Uso1, Usp2, Usp5, Utp3, Wbp2, Wdr1, Ybx3,
Zeb1

Down-regulated or lower (223):
Acsm2, Acta2, Acy1, Adamts1, Adora3, Ahcy, Akr1a1, Anpep, Anxa1, Apcs, Apoo, Arl6ip5, Aspa, Atp2b1, Atp5f1a, Atp5f1c, Atp5mc1, Atp5mc3, Atp5mf, Atp6v0e2, Atp6v1f, B3galnt1, Banf1, Bbs2, Bckdhb,
Bmal1, Btg2, C18h18orf32, C1galt1c1, C5h1orf174, Calb1, Calm2, Ccn2, Cdkn1c, Cebpd, Cela1, Cfl1, Chchd3, Churc1, Clcnka, Cltrn, Cmc1, Cog2, Commd6, Cops6, Cops9, Coq7, Cox7b, Cpeb4, Cstb,
Cxxc5, Dcxr, Defb1, Depp1, Dnajc15, Dram2, Echdc2, Eci3, Espn, Etnk1, Fahd2a, Fbln5, Flna, Fos, Fxyd2, G6pc1, Gadd45a, Glul, Gpm6a, Gpx3, H1f0, Herc4, HIST1H4B, Hk1, Hnrnpm,
Hspa5, Hspa8, Ibsp, Ifrd1, Igfbp5, Irf2bpl, Jtb, Jun, Junb, Kank1, Kdelr2, Khk, Klf4, Klf6, Krt7, Lamtor4, Ldha, Ldhal1, Ldhb, LOC690109, Ltap1, Ltn1, Manba, Mdh2, Mmp2,
Mpc1, Mrpl16, Mrpl41, Mrps23, Mrps25, Mrps33, Mrps35, Mrps5, Msmo1, Mtmr11, Mxd4, Ndufa5, Ndufb7, Ndufb8, Ndufs2, Ndufs6, Ndufv2, Nedd8, Nme2, Nptxr, Nrep, Oplah, Osgin1, Pacc1, Park7,
Pdia3, Per1, Pfdn5, Pias1, Pklr, Pmvk, Pnrc1, Polr2f, Ppp1cb, Ppp1r1a, Ppp3ca, Prp2, Prph, Psma2, Psma4, Psma6, Psmb3, Psmb7, Psmd13, Psme1, Psph, PTHR1, Ptprj, Pts, Rab17,
Rab5if, Rbbp7, Rbis, RGD1561181, RGD1565157, Rnaset2, Rnf166, Rnls, Rpl10, Rpl12, Rpl23, Rpl32, Rpl35a, Rps10, Rps11, Rps15, Rps17, Rps19, Rps20, Rps3a, Rps6, Rpsa, S100a10, S100a16, Scrn2,
Selenof, Setd3, Slc16a1, Slc25a30, Slc4a4, Slc9a6, Snrpel1, Sostdc1, Sparc, Spp1, Spp2, Sptbn1, St3gal6, Stmn1, Stt3b, Tagln, Tagln2, Tbca, Tceal9, Tff3, Tfrc, Tgm2, Tgoln2, Timm10, Timm10b,
Tmem175, Tmem256, Tmem50a, Tpcn1, Tpt1, Trim35, Tsc22d1, Tspan8, Tubb4b, Txndc15, Tyrobp, Uba2, Umod, Uqcc2, Uqcrh, Urod, Vegfa, Vmp1, Ybx1, Ypel3, Zfand6, Zfp36, Zfp36l1
